# CPC016 MCF7 24H-hinokitiol-10.0

Organism: Homo sapiens
Source: Enrichr library LINCS L1000 Chem Pert
Set type: genes differentially expressed after treatment with a drug or compound
Resource: https://clue.io/

Up-regulated or higher (134):
AASS ABCA4 ABI2 ACVR1 ADCY2 ADCY9 ADH5 ADSL AKR1C2 AKT1 ALMS1 APC APC2 APOE ARHGAP19 ARHGAP22 ARL4A ASGR2 ASPH ATP11A ATP2B1 ATP2C1 BAP1 BIRC2 BRAP
BRCA2 C19orf53 CADM4 CALU CAPG CAPRIN1 CBLL1 CCR9 CD300A CDC42EP1 CDHR1 CDKN2D CEP68 CEP76 CLU COCH COLGALT2 CPD CRTC3 CRY2 CSF3R CYP2A6 CYP2W1 DCAF11 DCK
DCPH1 DDB2 DEFB1 DGCR6L DRD2 DTL DTX2 DYNC2LI1 ENDOU ENSA ERAL1 ERLIN1 ETV2 FAIM FAM135A FAM13B FBXL6 FCER1G FDPS FLJ42627 FOXI1 FOXL1 FZD3 GABRB3 GADD45B
GATA1 GHR GNL3L GREM2 GRID2 GRIK1 GRN GTF2H3 GUF1 GYS1 H2BC8 HIP1R HLA-DRB4 HMOX1 HNRNPM ID4 IDUA IFT122 INF2 ITGA8 JMJD7 JPT2 KCNK5 KIR2DS5 LGALS8
LIG3 LMF2 MIA2 NKAPD1 NOX4 NR1H2 PAX4 PDGFRA PECR PLCE1 PLEKHH3 PPFIBP2 PPP1R17 PROS1 PTN RADX RAP1GAP RNF167 SEC63 SH3BP5 SNCA STIMATE SUGCT SYNGR3 TANK
TCP11L1 TIMCC TLCD3A TRIM13 UBQLN2 VWA7 ZNF83 ZWILCH ZWINT

Down-regulated or lower (45):
ABHD8 ADAM22 ADRB1 ANKRD36BP2 ARAP2 ARHGDIB ARID4B ATP2B2 ATP6V1D BAD BTN3A1 CARMIL1 CD84 CD86 CDC14A CDH4 CHD3 CIC DAXX DDR1 DENND6B DOCK6 EED EFCAB14 EHD1
EIF4G1 FERMT2 FKBP4 GFI1B GNA12 GPLD1 GTF2A1 HROB LPGAT1 ODR4 OPLAH OXCT1 P4HA2 PCMT1 RAB31 RASGRF1 RPN1 TAOK2 TFDP1 TIMM9
